Gene list: Ruboxistaurin
Species: Homo sapiens
Database: Harmonizome dataset DeepCoverMOA Drug Mechanisms of Action
Link: https://pubchem.ncbi.nlm.nih.gov/compound/153999
Set type: drug perturbation
Association: gene-small molecule associations by differential expression of gene following small molecule perturbation
Measurement: protein expression by mass spectrometry

High expression (100):
- APOB (apolipoprotein B)
- ADPRH (ADP-ribosylarginine hydrolase)
- PAH (phenylalanine hydroxylase)
- NDFIP1 (Nedd4 family interacting protein 1)
- NCOA4 (nuclear receptor coactivator 4)
- LAPTM4A (lysosomal protein transmembrane 4 alpha)
- RGN (regucalcin)
- NDFIP2 (Nedd4 family interacting protein 2)
- ITM2C (integral membrane protein 2C)
- PLEKHB2 (pleckstrin homology domain containing B2)
- ITM2B (integral membrane protein 2B)
- RNF149 (ring finger protein 149)
- NBR1 (NBR1 autophagy cargo receptor)
- TSPAN3 (tetraspanin 3)
- FDFT1 (farnesyl-diphosphate farnesyltransferase 1)
- C4BPA (complement component 4 binding protein alpha)
- TAX1BP1 (Tax1 binding protein 1)
- SAXO6 (stabilizer of axonemal microtubules 6)
- HMGCS1 (3-hydroxy-3-methylglutaryl-CoA synthase 1)
- PIK3C2B (phosphatidylinositol-4-phosphate 3-kinase catalytic subunit type 2 beta)
- CD63 (CD63 molecule)
- PFN2 (profilin 2)
- IFNGR1 (interferon gamma receptor 1)
- PDCD4 (programmed cell death 4)
- FTL (ferritin light chain)
- TNFRSF10B (TNF receptor superfamily member 10b)
- CLK1 (CDC like kinase 1)
- RHOB (ras homolog family member B)
- APOE (apolipoprotein E)
- GINM1 (glycosylated integral membrane protein 1)
- MAP1LC3B2 (microtubule associated protein 1 light chain 3 beta 2)
- ATF3 (activating transcription factor 3)
- B2M (beta-2-microglobulin)
- TAGLN (transgelin)
- CDKN1A (cyclin dependent kinase inhibitor 1A)
- JAGN1 (jagunal vesicle mediated transporter 1)
- TMEM248 (transmembrane protein 248)
- SPINT2 (serine peptidase inhibitor, Kunitz type 2)
- SCD (stearoyl-CoA desaturase)
- UBC (ubiquitin C)
- TNFRSF10D (TNF receptor superfamily member 10d)
- LRRIQ1 (leucine rich repeats and IQ motif containing 1)
- IDI1 (isopentenyl-diphosphate delta isomerase 1)
- SLC16A6 (solute carrier family 16 member 6)
- ABHD2 (abhydrolase domain containing 2, acylglycerol lipase)
- APLP2 (amyloid beta precursor like protein 2)
- GJC1 (gap junction protein gamma 1)
- ALDH3B1 (aldehyde dehydrogenase 3 family member B1)
- RNF13 (ring finger protein 13)
- IFITM3 (interferon induced transmembrane protein 3)
- TMEM59 (transmembrane protein 59)
- ABCC9 (ATP binding cassette subfamily C member 9)
- LSS (lanosterol synthase)
- CAV2 (caveolin 2)
- PSAP (prosaposin)
- SLC38A2 (solute carrier family 38 member 2)
- SEPTIN4 (septin 4)
- ADIPOR1 (adiponectin receptor 1)
- TMEM14C (transmembrane protein 14C)
- SQLE (squalene epoxidase)
- HSPA6 (heat shock protein family A (Hsp70) member 6)
- LPIN1 (lipin 1)
- RPL10L (ribosomal protein L10 like)
- SERINC3 (serine incorporator 3)
- BDNF (brain derived neurotrophic factor)
- F5 (coagulation factor V)
- AMOTL2 (angiomotin like 2)
- ENO1 (enolase 1)
- FTH1 (ferritin heavy chain 1)
- TNFRSF21 (TNF receptor superfamily member 21)
- HRH1 (histamine receptor H1)
- SLC2A3 (solute carrier family 2 member 3)
- HGFAC (HGF activator)
- ZBED2 (zinc finger BED-type containing 2)
- FN1 (fibronectin 1)
- CPA4 (carboxypeptidase A4)
- UBL7 (ubiquitin like 7)
- MFGE8 (milk fat globule EGF and factor V/VIII domain containing)
- CFAP57 (cilia and flagella associated protein 57)
- F13A1 (coagulation factor XIII A chain)
- LRP12 (LDL receptor related protein 12)
- CYP1A1 (cytochrome P450 family 1 subfamily A member 1)
- COL14A1 (collagen type XIV alpha 1 chain)
- HLA-B (major histocompatibility complex, class I, B)
- SET (SET nuclear proto-oncogene)
- UGCG (UDP-glucose ceramide glucosyltransferase)
- EIF4EBP1 (eukaryotic translation initiation factor 4E binding protein 1)
- TMEM185B (transmembrane protein 185B)
- ATF6B (activating transcription factor 6 beta)
- SDCBP (syndecan binding protein)
- ZNF652 (zinc finger protein 652)
- ITGB8 (integrin subunit beta 8)
- SH3BP5 (SH3 domain binding protein 5)
- DHCR7 (7-dehydrocholesterol reductase)
- SEMA3C (semaphorin 3C)
- TM7SF3 (transmembrane 7 superfamily member 3)
- TTYH2 (tweety family member 2)
- IL6ST (interleukin 6 cytokine family signal transducer)
- SLC39A4 (solute carrier family 39 member 4)
- CYBRD1 (cytochrome b reductase 1)

Low expression (100):
- FBXO31 (F-box protein 31)
- CTSC (cathepsin C)
- GLA (galactosidase alpha)
- CHAC1 (ChaC glutathione specific gamma-glutamylcyclotransferase 1)
- NAGS (N-acetylglutamate synthase)
- CCNB1 (cyclin B1)
- HKDC1 (hexokinase domain containing 1)
- PLAUR (plasminogen activator, urokinase receptor)
- HPSE (heparanase)
- GGH (gamma-glutamyl hydrolase)
- AZGP1 (alpha-2-glycoprotein 1, zinc-binding)
- EXO1 (exonuclease 1)
- NFKBIA (NFKB inhibitor alpha)
- RRM2 (ribonucleotide reductase regulatory subunit M2)
- PRKCQ (protein kinase C theta)
- ARHGEF35 (Rho guanine nucleotide exchange factor 35)
- TACSTD2 (tumor associated calcium signal transducer 2)
- CTSZ (cathepsin Z)
- KIF20B (kinesin family member 20B)
- ARG2 (arginase 2)
- DNASE2 (deoxyribonuclease 2, lysosomal)
- CCNA2 (cyclin A2)
- GLB1 (galactosidase beta 1)
- BAIAP2 (BAR/IMD domain containing adaptor protein 2)
- C6orf132 (chromosome 6 open reading frame 132)
- NRP1 (neuropilin 1)
- HMMR (hyaluronan mediated motility receptor)
- DONSON (DNA replication fork stabilization factor DONSON)
- CCNA1 (cyclin A1)
- PLK1 (polo like kinase 1)
- PTTG1 (PTTG1 regulator of sister chromatid separation, securin)
- RIPK4 (receptor interacting serine/threonine kinase 4)
- LGALS1 (galectin 1)
- C1orf226 (chromosome 1 open reading frame 226)
- CDCA2 (cell division cycle associated 2)
- PIMREG (PICALM interacting mitotic regulator)
- KNL1 (kinetochore scaffold 1)
- CCNB2 (cyclin B2)
- PRCP (prolylcarboxypeptidase)
- ZUP1 (zinc finger containing ubiquitin peptidase 1)
- SACK1D (scaffolding CK1 anchoring protein D)
- TOP2A (DNA topoisomerase II alpha)
- SGO1 (shugoshin 1)
- NAGA (alpha-N-acetylgalactosaminidase)
- ARHGAP11A (Rho GTPase activating protein 11A)
- SHCBP1 (SHC binding and spindle associated 1)
- PRR11 (proline rich 11)
- PRKCD (protein kinase C delta)
- KIF2C (kinesin family member 2C)
- FMNL1 (formin like 1)
- DLGAP5 (DLG associated protein 5)
- MAN2B1 (mannosidase alpha class 2B member 1)
- TPX2 (TPX2 microtubule nucleation factor)
- TET2 (tet methylcytosine dioxygenase 2)
- ADAM19 (ADAM metallopeptidase domain 19)
- GPSM2 (G protein signaling modulator 2)
- LYST (lysosomal trafficking regulator)
- SORT1 (sortilin 1)
- UBXN2B (UBX domain protein 2B)
- CNNM1 (cyclin and CBS domain divalent metal cation transport mediator 1)
- CEBPB (CCAAT enhancer binding protein beta)
- INCENP (inner centromere protein)
- ARID5B (AT-rich interaction domain 5B)
- GTSE1 (G2 and S-phase expressed 1)
- CPVL (carboxypeptidase vitellogenic like)
- PBK (PDZ binding kinase)
- CASTOR2 (cytosolic arginine sensor for mTORC1 subunit 2)
- SGO2 (shugoshin 2)
- CKAP2 (cytoskeleton associated protein 2)
- ASPM (assembly factor for spindle microtubules)
- KIF11 (kinesin family member 11)
- TRIB3 (tribbles pseudokinase 3)
- CCDC138 (coiled-coil domain containing 138)
- GPT2 (glutamic--pyruvic transaminase 2)
- ZDHHC21 (zDHHC palmitoyltransferase 21)
- DIAPH3 (diaphanous related formin 3)
- TMEM120A (transmembrane protein 120A)
- AURKB (aurora kinase B)
- SCPEP1 (serine carboxypeptidase 1)
- PIP4P2 (phosphatidylinositol-4,5-bisphosphate 4-phosphatase 2)
- OPA3 (outer mitochondrial membrane lipid metabolism regulator OPA3)
- RBBP8 (RB binding protein 8, endonuclease)
- CNTLN (centlein)
- ATAD2 (ATPase family AAA domain containing 2)
- KRT222 (keratin 222)
- ANKRD10 (ankyrin repeat domain 10)
- PSAT1 (phosphoserine aminotransferase 1)
- NAGLU (N-acetyl-alpha-glucosaminidase)
- CENPF (centromere protein F)
- BUB1 (BUB1 mitotic checkpoint serine/threonine kinase)
- FUCA1 (alpha-L-fucosidase 1)
- TIAM1 (TIAM Rac1 associated GEF 1)
- IQCE (IQ motif containing E)
- CDCA8 (cell division cycle associated 8)
- ANKRD13D (ankyrin repeat domain 13D)
- NABP1 (nucleic acid binding protein 1)
- SAPCD2 (suppressor APC domain containing 2)
- DGKD (diacylglycerol kinase delta)
- NOS1AP (nitric oxide synthase 1 adaptor protein)
- KIF22 (kinesin family member 22)
